GPR35 knockdown 96h MCF7
Homo sapiens, Enrichr library L1000 Kinase and GPCR Perturbations

Set type: genes differentially expressed after knockdown, knockout, mutation or overexpression of the named gene
Resource: https://clue.io/

Up-regulated or higher (300):
ZNF80, VWA7, MAPK8IP3, PFDN6, HIF1AN, DNAH17, FOXB1, TLX2, CEACAM4, SMAD5-AS1, KLHL35, SBNO1, ZNF81, C3orf36, STX6, PCNX2, NFATC4, FLJ13224, MSH4, RNASEL, SLC6A2, TADA2A, PPP4R2, RCVRN, ZNF174,
NPVF, POLR2A, MSH3, VIPAS39, HTR7P1, ZNF234, NAG18, PDX1, TNFRSF9, FUBP3, RPS3A, MAU2, MCF2, KLHL25, ADAMTS2, RPL29, ARHGAP28, POU1F1, THOC6, ARFIP1, MYH15, UBE3A, ADGRF1, FRS3, YWHAH-AS1,
EEF1G, USP29, IL9, FNDC11, AKAP13, GGT5, UBXN1, CCT6B, NR5A1, ZFP64, FZD8, LATS1, CDX4, ANKRD36BP2, MAPKAPK5-AS1, HEXA-AS1, MAGEC3, NECTIN1, OSGIN2, FAM163A, ZXDB, PBOV1, RMND5A, PADI3, LZTS1,
HSPA1L, C22orf46P, UBE2I, GLRA3, UCN, SEC63, OPA3, SEC14L4, ZIC4, PKM, E2F2, LRRN2, GJA3, CHRNB4, NPBWR2, OR7A10, FUT7, TEF, SNX1, GCM2, GPR68, ASPHD1, DNAJC28, SRC, TSPAN2,
CFTR, OR2J2, JAK3, MMP15, PRMT2IP, RAD21L1, AMBN, ADRA1A, TUBA1C, CAPN10, SLC4A10, TIGD6, GUCY2F, TNR, MR1, MMP20, ARHGEF2, CT55, INSL6, UBC, CDKL5, HUWE1, PLA2R1, KRTAP1-3, GIPR,
SGCD, TACR1, PHOX2A, ATRX, CRYBG2, EVI5, GCM1, PFKFB4, PSORS1C1, RBMXL2, ZNF549, NDUFAF5, MRTFA, OR2F1, PPIAL4A, ATP5F1B, SBF1, CDON, PDPK1, OR10C1, LOC100134713, IFT74, BTG4, XIAP, BMP8B,
GPR6, LOC729164, GPR50, PLEKHH3, EIF4G2, ELP6, HIC2, ASIC3, TRPM1, ANKS1B, OCA2, RAB9BP1, H2BC15, H4C2, CAPN11, FBXW10B, IMPG1, MC3R, HES2, ETV2, STAMBPL1, ZNF79, DMP1, CCIN, GPX5,
CAMKK2, CARD14, SLC66A3, RBM34, ACTG1, ASS1, RAVER2, PLPP1, OR7C1, PDE12, LOC100507164, AVPR1A, ZNF780B, LOC100127886, ARHGEF9, CYP2R1, RNF44, YIPF4, NRDE2, SH2D3C, KCNJ4, CACNA1B, CCNK, PBRM1, LOC100287483,
YY2, PLA2G2E, AHSA1, NCKIPSD, WNT11, SLC25A42, DGCR5, HAND2, ATXN3, MIP, LOC100130354, FGF4, KIF17, VEGFC, IL26, SPANXC, ZPR1P1, MAPK4, ATP2B3, EEF1B2, MYO7B, ZNF460, SCAND2P, PPIA, DVL3,
CD24, GJA9, HAPLN2, ZNF471, GH2, RPL3, LINC02249, RPS15A, NR2C2, HMGXB3, DLX4, SNAPC5, ZC3H11A, KCNG1, CSN1S1, VPS53, L3MBTL1, ALS2CL, RARB, POU6F2, CSNK1A1, RPL7, SOS2, ZBED4, ZFR,
PSG11, HCN4, FAM120C, KCNV2, H4C7, TMSB10, IQGAP1, ASCL2, AFAP1, RPL10, ST3GAL4, KDM4A, DOCK5, RHOBTB2, SLIT3, TAS2R14, CYP2U1, RAB40B, TRIO, DCAF13, TBX1, LARP7, NCOR2, MEAK7, LINC01558,
AP4E1, TEX28, CLDN14, AFF4, NGDN, PRR14L, PDZD7, DRD2, ABCD1, CWC25, SIGLEC8, ZBTB3, SYN3, ZBTB7A, BLTP1, PAX3, CFAP68, UTF1, WNT6, ZFTA, MYCNOS, SRCAP, AGFG1, PLA2G2F, DTX2P1-UPK3BP1-PMS2P11

Down-regulated or lower (300):
CASS4, FLT3LG, DNAH3, KRT33A, BPHL, KIF20B, RPL23AP53, DLEC1, PRO2012, GPRIN2, NUDT7, HTR6, OR1F2P, ENTPD7, KALRN, TMBIM4, RNGTT, SPOUT1, LGALS13, KRT35, VRK3, HOXC11, ALG12, MFNG, TIMELESS,
PTPA, CCZ1, TRIM15, TAAR3P, USH2A, MASP2, BABAM1, HUNK, CARD10, TXNRD2, KCNJ5, RPS16, PDC, CYLC2, PIGO, VPS8, BMP10, TGFB3, SP3P, CNTN5, FRMD1, HNF4A, ADAM18, ADCY10, ASNSD1,
ADAM20, IPPK, SLC22A13, CELA3B, GP5, ZSCAN12, TUBA3C, SLC5A12, PCBD1, CPNE6, RGSL1, GSTT4, CDHR2, SLC4A4, SOX30, ATG13, FAM153A, TAS2R4, CHST5, MC2R, SACK1E, DCAF15, NEURL1, CCDC134, ELAC1,
CDC5L, DMC1, COX10, ETV3, DBR1, MYBPC3, POLR1D, LRIT1, NQO2, ZFHX2, KCNMB3, KHDRBS2, DDX28, PARD6A, SLC25A11, KPNA1, SMIM2, RANBP3, SLC39A9, PPEF2, LILRP2, MYCT1, LOC100130331, N4BP2L1, ALDOAP2,
ITGB3, CD101, IL16, SARS2, ZSCAN5A, SLC30A3, ATPAF2, FABP2, ZNF221, PCYT1A, FARS2, TUBA8, TPT1P8, CNTNAP3B, ALX3, LEMD3, AURKC, GPATCH4, TBC1D29P, IFNA2, OR2S2, APOL5, ASIC1, SNX29, HAT1,
SLC9A3, SAA3P, PPP1R2, GP6, PPIF, TAL1, MED27, TEX13A, ARHGAP35, NPPB, CHRNB3, CHRNA2, TAS2R16, MAST2, ABCB11, OR7E19P, MTMR8, NAGLU, CHMP7, RPS2P45, ESR1, MSR1, RRH, AKR7A2, RIPPLY3,
ZNF484, LRRC37BP1, AAAS, FRK, TAS2R8, TAS2R9, C1orf159, IFNA10, EXOSC8, TUBB1, CRX, OTOR, RAB11FIP3, F2RL3, POLR3F, TBX4, USP49, PSIP1, IL5RA, TDG, ONECUT1, IFNA4, POLDIP2, IFNA17, TBX5,
ASB6, DR1, TROAP, ASIC2, DAP3, DNAH9, OR7E47P, TAS2R13, GPLD1, SCN11A, DDR1-DT, RPS20, FAM66D, FZR1, CA4, AKIRIN2-AS1, MBTPS2, GGTLC2, MLYCD, MADCAM1, BDKRB1, TPT1, SFRP5, RNF17, TUBA3D,
VPS45, TLL2, MRPL20, IL17A, MATN1, WRNIP1, OR7E24, KIF24, LPCAT3, PRKAA2, ADAMTS6, HRH4, NUP205, HCG4B, IARS2, SHPK, CFAP74, MYT1, ADCY2, OR7C2, TACO1, CEP170B, NOSIP, GP2, VAMP5,
ENTPD2, TRIM3, ADGRL3, TRAPPC9, ZSCAN26, F2RL2, PISD, NPR2, IFNA7, RPL18, TFDP3, PHC3, CD40LG, CCDC9, LINC00474, HNF1A, SSX7, TUBAL3, SPDEF, AOC4P, FBXO40, CETN1, NECAB3, SLC1A7, SPAM1,
DOLK, VAC14, TM9SF3, H2AZ1, NRL, TRMO, DSCR4, COL5A3, PDE4D, RAD52, GJD2, CCL16, PVR, DCLK2, ST7L, FOXN3-AS2, DDX51, KIR3DL3, GVINP1, MTNR1A, SSX3, ANAPC2, IFNA16, KCNH6, ATP6V0A2,
TAS2R3, SYP, SLC28A2, LARP4, KRT37, ADAM30, TTC39A, KYAT1, ABCG4, TM9SF1, KCNS1, TTLL5, FTL, PPP1R3A, PAPPA2, SLC30A5, RPL13A, POU6F1, RAD51D, SIRPB1, CABP5, GRIP2, KLF15, TARBP2, COPB2
